Gene list: Perturb_15435_KD_WHSC1_SRP079918
Species: Homo sapiens
Database: Harmonizome dataset PerturbAtlas Signatures of Differentially Expressed Genes for Gene Perturbations
Description: KD perturbation targeting WHSC1 in prostate cancer cell PC3(derived from metastatic site: bone) cell line (Study accession: SRP079918) (PerturbAtlas)
Set type: gene perturbation
Association: gene-gene perturbation associations by differential expression of gene A following perturbation of gene B
Measurement: gene expression by RNA-seq

Increased expression (100):
NOLC1, TNS3, TGFBR1, CXCL6, BIRC5, CSE1L, TGFB2, TNIP1, TNC, G3BP2, GANAB, NES, PDE8A, VEGFA, TRIB3, CYP1B1, GYS1, CYP27B1, CCDC9B, TFRC, STC1, DCBLD1, ZNF664, COL1A1, TBL1X,
COL6A3, CDK6, ERRFI1, PODXL, C3, BHLHE41, THBS1, BICD2, LTBP2, PRMT6, EPAS1, SCG5, IMPDH2, SLC6A8, COL4A2, COL4A1, MICAL2, PTPRF, CSGALNACT1, SLIT2, TCOF1, HSPD1, PPIF, HDGF, FAM20C,
ACO2, PRKDC, NACC1, AMIGO2, ERO1A, YBX3, CALU, OGFR, PTPN11, ADAM15, CCNA2, KLHDC3, ROS1, EEF1A2, CALR, LCN2, PEG10, PLOD2, KIF1C, LOXL2, LONP1, RCC2, TGM2, HYOU1, PXDN,
EFEMP1, GALNT2, PMEPA1, CAV1, LAD1, B4GALT1, DMBT1, CYCS, DDR2, ACAT1, STC2, TNFRSF21, CDC50A, PRSS23, CTSC, CLUH, DHX37, SAMD4A, GRB10, ATP1B1, LRPPRC, AKAP12, RGS19, ELFN2, PLOD1

Decreased expression (100):
ALDH1A3, CCT3, DYNC1H1, KRT19, KRT7, ARHGAP29, LAMC2, PLAU, FTH1, TWF1, CXCL5, CXCL3, CTDSP2, CDCP1, IL23A, CSTB, HIPK3, MMP9, CDKN1A, TBCB, PKP1, CCND1, SERPINB2, CAPN2, NSD2,
KRT81, LAMA3, ITGA2, TXNRD1, GADD45A, ANTXR2, CLDN4, RAB15, FOSL1, FAM43A, SLCO4A1, TAGLN2, ARPC5, AHNAK2, ITGA3, DGCR2, PPP2R2C, SNX7, TMEM158, NAA30, RAD21, DNTTIP1, MKRN1, TNFRSF12A, ST3GAL1,
PPIB, ZNF185, LPGAT1, FST, DNAJC11, EIF4G1, FNBP1L, TMED4, SLC6A2, UNG, SMAD3, PI3, UHMK1, CCNA1, PLEKHG3, CYP26B1, SNX9, HIP1, DOCK4, FIBP, STAT1, ZSWIM8, SFT2D2, DAB2, PLS3,
EFNB1, PTBP3, PRSS8, MYH15, FBLIM1, RC3H2, PKIA, AGO2, FRMD6, MYL12A, TNFAIP3, PARP1, PLEC, NIPA1, MAST4, EPHA2, ANXA2, DYNLT3, NEFL, LPXN, EPGN, DKK1, DNAJC5, HIF1A, ARHGEF11
